Gene set: CPC010 A549 6H-BRD-A37735495-10.0
Species: Homo sapiens
Database: Enrichr library LINCS L1000 Chem Pert
Set type: genes differentially expressed after treatment with a drug or compound
Resource: https://clue.io/

Up-regulated or higher (92):
CCDC92 CYP2A7P1 TG TRIM13 TM9SF2 TLCD3A TAF1A CLTB COLGALT2 RAB27A HTR2C BTF3P11 EPOR HAVCR1 IFNA10 DICER1 RAD50 ACTL7A KDR NOTCH1 DTNA KIF18B SMC3 MRM1 VWA7
NPRL3 KIRREL1 BCL7C AP2S1 HNRNPA3 NOX4 IQCH TCFL5 PTPN1 GPD2 YIPF1 APC COL4A3 KATNA1 IGHM NR4A2 ITGA2B COL1A1 NFATC4 NUDT21 ITSN1 VEGFA KDM4A ADD3 REEP5
B9D2 UBQLN2 MELK CCP110 ALDH3A2 HUS1 LOC145678 IL22RA1 HTR3A HOMER2 PRDM5 ABCD3 ARHGAP19 JPT2 LHX1 IFNGR1 HSPA1L ABCA4 GABBR2 NR3C1 ZFAND5 HUNK MAB21L1 PTK2B ANAPC13
ADH5 IGLV6-57 DLEC1 TGFB2 CEP72 SMYD3 PTMA NOS3 CMAS NKAPD1 NSUN6 KNL1 ITM2B UTP14A PSMB10 CD44 CEP76

Down-regulated or lower (84):
ABCG1, AFM, ALDH3B1, ALMS1, AOAH, APC, ARHGAP25, ASGR2, ATF4, ATP6V0C, ATP6V1D, B4GALT1, BEND5, BLVRA, C6orf62, CACNA1I, CACNB1, CALM1, CASKIN2, CDK1, CDKN1C, CHD3, CHL1, CHN2, COL8A1,
COPZ2, CPNE6, CPS1, CSNK1G1, CST5, CTSH, CYB5B, CYP2A7, DAG1, DCAF7, DDR1, DEPDC5, DLG3, DLK2, DPF2, DPH2, DSP, DTNB, DUSP7, EIF4A1, ETV1, FERMT2, FEV, FKBP4, FMO2,
GABRA4, GCAT, GNG11, GTF2E2, HADHB, HCN2, HESX1, INPP1, JMJD6, LPGAT1, LYRM1, NR1I2, PIK3R4, PKLR, PLCB3, PRKAR1B, RECK, REEP4, RPL18, SKP1, SOX11, STAT5B, TMCO1, TMEM109, TMEM97,
TNFRSF4, TOR1A, TRAM2, TSPAN4, WNT7A, WSB2, XBP1, YWHAB, ZPBP
